Organism: Homo sapiens
Source: Enrichr library LINCS L1000 Chem Pert
Set type: genes differentially expressed after treatment with a drug or compound
Resource: https://clue.io/

Up-regulated or higher (106):
ACBD3, AHNAK2, ALDH3B1, ALDH6A1, ALDOA, BEX1, C1RL, CADPS2, CAPN3, CCDC92, CCN2, CD55, CDH11, CDKN2C, CEMIP, CHAC1, COL10A1, COL11A1, COL1A1, COLEC12, COMP, CPNE1, CREB3L1, DCN, DDAH1,
DIAPH2, DKK3, EEF1D, ERBB2, ETV1, FADS1, G0S2, GALNT3, GAS1, GREM1, HDAC6, HOOK2, ID4, IGBP1, IGF1R, IMPDH2, INHBA, IRS1, IRS2, ITGBL1, LOC100272216, LONP2, LOX, LPAR1, LRIG1,
LRRC15, LXN, MAGED1, MAN2B1, MID1IP1, MLPH, MVP, MXI1, MYO6, NPTX2, NR4A2, NT5E, NUPR1, ORAI3, PAN2, PBXIP1, PHLPP1, PHYH, PIGB, PIGP, PIGT, PLCB4, PNKP, PRAF2, PYGL,
R3HDM2, RARRES2, RPS6KA2, SERINC3, SFRP4, SHC1, SLC1A1, SLC2A10, SNHG32, SPOCK1, SULF1, TBC1D8B, TENT5A, TFPI2, THBS2, TIPARP, TM7SF2, TNFAIP6, TOX3, TP53, TPP1, TPSAB1, TRIM2, TRIM22, TWIST1,
TXNIP, VEGFC, WDR13, WDR45, XYLT1, ZBTB18

Down-regulated or lower (47):
ABCG2, AK4, ANPEP, BCHE, C1QA, CDC25A, CDC42, CRABP1, CSTA, CYCS, EIF1AX, EPHA3, FABP5, GRWD1, H4C3, HACD3, HSPB8, HSPH1, IGFBP2, IL17RB, KCTD12, KPNA2, KRT14, KRT5, LMO4,
LSM1, MAGEA3, MAGEA6, MLLT11, MMP9, MYCBP, NLRP2, PEG10, PNP, POLE2, PRDX1, PRKAR2B, RBM38, RCN2, TENT4A, TFRC, TMEM176B, TRIM29, TRIP13, TUBB2A, TWF1, TYMS

Set: LJP008 A375 24H-GSK-1059615-3.33
